# Etilefrine

Organism: Homo sapiens
Source: Enrichr library LINCS L1000 Chem Pert Consensus Sigs
Set type: genes differentially expressed after treatment with a drug or compound
Resource: https://maayanlab.cloud/sigcom-lincs/#/Download

Up-regulated or higher (246):
ABCC4 ACD ACVR1B ADAMDEC1 AKR7A2 AOPEP APOBEC3G ASPN ASRGL1 ATP2A3 ATP5F1D ATP8A1 B3GNT2 BARD1 BCL11B BEX3 BNC2 BRCA1 C1QA C1QB C1QTNF3 C3AR1 CADM1 CBR3 CCL5
CCNE2 CCR5 CD163 CD2 CD200 CD300A CD320 CD3D CD93 CD96 CDC45 CDH11 CEBPZ CENPX CHFR CHMP4A CHN2 CHST12 CLTB COBLL1 COL4A2 CPE CPVL CRK CSRP2
CTSS CXCL10 CXCL11 CXCL9 DAAM1 DAPK1 DDX21 DEGS1 DLC1 DNAJA3 EEF1A2 ELP5 EMX2 ENPP2 EPHB2 ERG EXOSC4 F2R FANCI FAR2 FBP1 FBXL12 FBXO21 FCER1G FEN1
FERMT1 FGL2 FSD1 GADD45G GAL GALNT6 GAS1 GATA6 GCAT GIMAP6 GMPR GOLT1B GPNMB GREM1 GSN GTPBP8 GUCY1A1 GUCY1B1 GYG1 GZMA GZMK HAUS7 HERC5 HERC6 HIC2
HLA-DQB1 HLA-DRA HMG20B HOXC6 HSD11B2 IFI27 IFI35 IFI44 IFI44L IFI6 IFIT1 IFIT3 IL32 IQGAP2 IRF7 ISG15 ITGA4 ITGA6 ITK ITM2A JAM3 JMJD6 LAMA4 LAMP3 LAMP5
LEF1 LEPROTL1 LGALS2 LGALS3BP MAF MAST4 MCM5 METTL1 MMP12 MMP3 MRPL57 MRTO4 MTHFD1 MTUS1 MVB12B MX1 MX2 NEFH NEFM NOP16 NOSIP NPTX2 NR4A1 NR4A2 NRCAM
NUBP2 OAS2 OAS3 PAAF1 PCBP4 PDGFRL PDLIM3 PDPK1 PFAS PFKFB3 PIK3C2B PIN1 PIP4K2C PLBD1 PLEKHM1 PLN PLXDC1 PMP22 POLG2 POLR3B PPM1D PRKACB PRKCQ PRPF4 PTGER4
PTPRC PUDP QPRT RAB31 RAD51 RAD51C RAP1GAP2 RAPGEF5 RASIP1 REEP1 RETREG1 REX1BD RGS1 RNASE1 RNF125 RNF144A RNF43 RPL10 RRS1 RSAD2 RTN2 SAMSN1 SCGB2A1 SCO2 SELPLG
SERPINF1 SFRP4 SHQ1 SINHCAF SLC3A1 SMAD1 SMC1A SOCS1 SPARCL1 SPINK2 SPON1 SPON2 SRM SUV39H1 TACC1 TAPBPL TBC1D4 TCTA TDG TEX10 TFF1 TFF3 THBS1 THY1 TIAM1
TIMM13 TMEM51 TMSB15A TNFSF13 TOX3 TRIM14 TRPV2 TTLL12 TUBB6 TWIST1 TYMS TYROBP UBA7 UBE2G2 USP18 VDR VPS28 WDR7 WT1 ZMYM2 ZW10

Down-regulated or lower (248):
ABCC3, ACSL3, ACTB, AGT, AKR1B10, AKR1C2, ALAS2, ALB, ALDH2, ANXA1, APLP2, APOB, APOH, AQP9, ASNS, AZU1, B2M, B4GALT5, BASP1, BLVRB, BPGM, C3, CALB1, CALR, CCNG2,
CCNI, CD19, CD55, CD59, CDH1, CDKN1A, CEMIP, CFD, CHAC1, CHI3L2, CITED2, CLDN7, CLIC3, CLIC4, CLIP1, COCH, CP, CPNE1, CRISP3, CSF3R, CSTA, CSTB, CTNNA1, CXCL8, CYP1B1,
DBI, DDIT3, DDIT4, DDX3Y, DHCR24, DLD, DLX5, DNAJB9, DNAJC6, DSP, DUSP5, E2F2, EFEMP1, EFNA5, EIF1AY, EIF3F, EIF3H, EIF4A2, ELANE, ELF3, ELF5, EMP1, EPHX1, EPN2, EPS8L2,
EREG, F3, FABP4, FABP7, FBN2, FCGRT, FCRL2, FGA, FGB, FGG, FN1, FOLR1, FOXC1, FTL, G6PD, GABRA5, GABRP, GNAS, GPATCH8, GPM6B, GPR17, GPR88, GPRC5A, GRIA2, GYPA,
HADHB, HAL, HERPUD1, HGF, HMGA1, HMGCS1, HSPA5, ID1, IDI1, IGFBP1, IGFBP4, IKZF1, INSIG1, IRS2, IRX5, ITIH2, KDM5D, KMO, KRT14, KRT15, KRT17, KRT18, KRT19, KRT23, KRT5,
KRT7, KRT81, LAPTM4A, LBP, LEPR, LEPROT, LMBRD1, LMO3, LTF, LXN, MAGED1, MALL, MAMLD1, MAOA, MAP4K4, ME1, ME2, MET, MKNK2, MS4A1, MS4A3, MSMO1, MUC16, NACC2, NAMPT,
NCAN, NLGN1, NOTCH2, NRP1, NT5E, NTS, OPN3, ORM1, PAM, PCDH9, PDIA3, PDIA6, PLAC8, PLOD2, PRAME, PRDX1, PRKAR2B, PRKCA, PSAT1, PSMD2, PSMF1, PTGES, PTGS2, PTHLH, PTP4A1,
PTX3, RAB11FIP1, RAC1, RGL2, RGS20, RIDA, RNF167, RPS4Y1, RPS5, RRBP1, S100A10, S100A2, S100P, SAT1, SCD, SCEL, SCGB1A1, SCN3A, SCRG1, SDCBP, SERPINA3, SERPINA5, SERPINB2, SERPINE2, SIPA1L1,
SIRT3, SLC43A3, SLC7A11, SLPI, SQLE, SRPX, SSB, ST3GAL5, STC2, STEAP3, STK26, SYBU, TACSTD2, TALDO1, TAPBP, TCL1A, TF, TFPI, TFPI2, TGFBI, TGM2, TIMP1, TIMP4, TIPARP, TM4SF1,
TMEM100, TNFAIP2, TP53BP2, TRIB3, TRIM13, TRPS1, TSC22D3, TXNDC9, UBE2E3, UBQLN2, UPK1A, UPK1B, USP9Y, VAT1, VEGFA, VIM, VTCN1, WIF1, WWC3, YBX3, YPEL5, YWHAQ, ZNF586
